# AE-95-HR68_0.1uM

Organism: Homo sapiens
Source: Harmonizome dataset NIBR DRUG-seq U2OS MoA Box Gene Expression Profiles
Set type: drug perturbation
Association: gene-drug perturbation associations by differential expression of gene following drug perturbation
Measurement: gene expression by RNA-seq

Dose=0.1uM, AdipoRon, Adiponectin Receptor 1 (ADIPOR1) and Adiponectin Receptor 2 (ADIPOR2) Agonist. targeting ADIPOR1, ADIPOR2 (Novartis, 16307093)

Increased expression (3):
COX7C RPL23 APRT

Link: https://pubchem.ncbi.nlm.nih.gov/compound/16307093
